CPC016 A549 24H-brefeldin a-10.0
Homo sapiens, Enrichr library LINCS L1000 Chem Pert

Set type: genes differentially expressed after treatment with a drug or compound
Resource: https://clue.io/

Up-regulated or higher (145):
ABCA4, ABRAXAS2, ADAMTS8, ADARB2, AGFG2, AGGF1, AKR1C2, ALDH7A1, ARHGAP33, ARIH1, ATOSB, ATP2C1, BBS9, BHMT2, BIK, BIRC2, BRCA1, BTF3P11, BUB1, C1orf54, C2CD5, C5, CA5BP1, CACNA1C, CACNA1D,
CALM1, CAV2, CBFA2T3, CBLL1, CCDC51, CCNA2, CCP110, CD27, CELSR3, CEP57, CFP, CHEK2, COPS7A, COQ8B, CRADD, CRBN, CREB1, CTBP2, CYP2R1, DAG1, DBT, DCAF10, DCHS2, DCLK1, DENND2D,
DGUOK, DMWD, DNAJC15, DNMT3L, DOK4, DPT, DPYSL4, ECEL1, EDA2R, EGF, EID1, EIF3A, ELAC2, ENOX1, EPOR, ERBIN, ERG, ESR2, EZH1, FAM168B, FHIP2B, FNDC3B, FOXO4, FSCN1, FSTL3,
GATD3, GCFC2, GDI2, GHR, GNAS, GPR31, GRTP1, HBB, HBS1L, HCG4B, HELLS, HNRNPDL, HPRT1, HS2ST1, HTR3A, ICAM1, IFNA2, IGFBP1, IGFBP2, ITGB4, KAT6A, KAZN, KCNF1, KIF17, KIR2DS2,
LGI1, LIMCH1, LINC03124, LOC220594, MLLT11, MPIG6B, NABP2, NFE2L2, NPEPL1, NPM1, NRG1, OXSR1, PAX8, PCDH1, PCK2, PEG3, PKLR, PKP3, PLEKHH3, PLEKHM1, POLE2, PPP4C, RAB1A, RC3H2, REEP4,
RFPL2, RGS5, RPA1, RPS6, RREB1, RRP12, RTN3, SHTN1, SLC3A2, SNCA, SPAG1, SPEN, SPN, SSBP2, ST3GAL5, TIGAR, TKFC, VEGFD, WNT7A, WSB2

Down-regulated or lower (217):
ARMC8, GBE1, APMAP, ENSA, ASIC2, BCL6, GPLD1, GUCY1A2, KIFBP, ELMO1, CASKIN2, DSP, USP14, TADA3, COA1, BCLAF1, PTK2B, ADCY1, CDC25A, CHD9, IDH2, SACK1E, COL4A6, DNAAF1, ZNF79,
ANKLE2, TMEM97, HLA-DRA, ATP9A, ATP5MJ, COPE, MIA2, DCAF15, NNT, CDC14B, RBM6, ARMH3, NRIP1, PTPRB, BLNK, CDC16, GML, DNAH6, NUP62, MAPKAPK5, CDC14A, BLOC1S1, ATXN2L, C2CD2, DHRS9,
ODAD2, FLJ42627, CD81, FGFR1, GABRG2, RBM48, CEP68, CCL17, ANKRD2, ZC2HC1C, CHKB, COPS7B, GALE, ARHGEF40, ADAR, COL10A1, TIMM17B, DAG1, NR1H2, GTF2A1, TEX41, DNAJB4, GMPR2, CAPN10, ITIH4,
CHD5, ERGIC3, HESX1, ARHGAP25, AMACR, ADAMTS7, IFFO1, ASB1, DIDO1, PIGB, TFDP1, ACTB, ACSBG1, POP4, SLITRK2, CCL18, EP300, FXYD3, CDKN2D, GINS3, EED, DLX4, BNC2, CIAO3, DUSP3,
NRP1, BLCAP, B4GALT3, FUBP1, AP1M2, AP4S1, DNASE1L1, TMEM230, ARHGDIA, MISP, CALM1, SEC23A, BTN3A1, GJB3, ACAA2, DDX27, NENF, AEBP1, CRISP3, SLCO5A1, DEGS1, CEP170, PAK6, APAF1, RPL39L,
ENPP1, INKA2, CD84, LSR, H2AZ2, AMD1, KANSL1L, GFI1B, RPAP1, DAXX, PSME2, CCL5, PPP1R13B, GULP1, CRK, LINC00574, AASS, BAD, CD47, B3GALT1, EHMT1, KAZN, CASP7, TSPAN4, COPZ1,
LAGE3, CHIC2, CD86, HAGH, GCLC, FRAT2, HLTF, FGFR3, TSKU, EPOR, BAG4, PIN1, AVEN, DCAKD, AHCYL2, NALF2, NOC2L, ABCE1, AKT1, RAB27A, MYL9, IL17RC, AZGP1, COPS8, GABRR2,
CACNA1I, ADAM17, JHY, OXCT1, GPATCH3, EIF4G1, IFT74, CLN3, WDTC1, CDKL5, ADGRB3, CLU, ARSD, CALCRL, SATB1, METTL4, SPP1, FAM149A, ADGRE3, GRN, CDC123, CRB1, WASF3, TNFRSF21, COL5A1,
PMAIP1, ANK1, CHRNA4, GATA3, MICALL1, PTPRC, STAT5B, AKR1C3, CARTPT, SMNDC1, BTF3, CDK9, ADRB2, ZNF669, LHCGR, TMCO1, CES3
